CA-43-YM01_10uM
Homo sapiens, Harmonizome dataset NIBR DRUG-seq U2OS MoA Box Gene Expression Profiles

Dose=10uM, 2-(4-Naphthalen-1-ylsulfonylpiperazin-1-yl)quinazolin-4-amine, NPY5R antagonist targeting NPY5R (Novartis, 54086076)

Link: https://pubchem.ncbi.nlm.nih.gov/compound/54086076
Set type: drug perturbation
Association: gene-drug perturbation associations by differential expression of gene following drug perturbation
Measurement: gene expression by RNA-seq

Increased expression (9):
- MT2A (metallothionein 2A)
- MT1E (metallothionein 1E)
- MT1X (metallothionein 1X)
- FDPS (farnesyl diphosphate synthase)
- DHCR7 (7-dehydrocholesterol reductase)
- ERG28 (ergosterol biosynthesis 28 homolog)
- NOP53 (NOP53 ribosome biogenesis factor)
- TMSB10 (thymosin beta 10)
- PRAMEF8 (PRAME family member 8)
